Organism: Homo sapiens
Source: Enrichr library LINCS L1000 Chem Pert
Set type: genes differentially expressed after treatment with a drug or compound
Resource: https://clue.io/

Up-regulated or higher (17):
ADCY9, FLT1, DTL, ZZEF1, KLHL22, ELOVL2, SYNGR3, DDX27, OGDH, CASP6, CDK16, FLNA, PTK2B, ZNF16, ZZZ3, MLLT11, KATNA1

Down-regulated or lower (17):
- CDV3 (CDV3 homolog)
- PPID (peptidylprolyl isomerase D)
- PMAIP1 (phorbol-12-myristate-13-acetate-induced protein 1)
- LGR5 (leucine rich repeat containing G protein-coupled receptor 5)
- ISYNA1 (inositol-3-phosphate synthase 1)
- NOP14-AS1 (NOP14 antisense RNA 1)
- ASCC3 (activating signal cointegrator 1 complex subunit 3)
- ZFAND5 (zinc finger AN1-type containing 5)
- PTPN13 (protein tyrosine phosphatase non-receptor type 13)
- CD163 (CD163 molecule)
- STAMBP (STAM binding protein)
- PPP2R5D (protein phosphatase 2 regulatory subunit B'delta)
- NUBP2 (NUBP iron-sulfur cluster assembly factor 2, cytosolic)
- SATB1 (SATB homeobox 1)
- API5 (apoptosis inhibitor 5)
- MAGI2 (membrane associated guanylate kinase, WW and PDZ domain containing 2)
- IQCH (IQ motif containing H)

Set: CPC018 A375 6H-mnitmt-10.0
